Organism: Homo sapiens
Source: Harmonizome dataset Tahoe Therapeutics Tahoe 100M Perturbation Atlas
Set type: drug perturbation
Association: gene-drug perturbation associations by differential expression of gene following drug perturbation
Measurement: gene expression by RNA-seq

Increased expression (100):
FN1, LOXL2, ATP13A3, CADM1, SERPINE1, CXCL8, SMAD3, TRIO, FNDC3B, HIPK2, VEGFA, SLC39A14, MYH9, TNIP1, POSTN, DPYSL3, ICAM1, KLF7, BHLHE40, RERE, YWHAQ, ELL2, SPAG9, MTSS1, ADM,
JARID2, ITGB1, SPTBN1, ARRDC3, STAT1, ZNF292, COL6A3, ADAM17, TPM4, SQLE, NAV2, FAT1, RPL3, SETD5, CD109, AXL, RPS18, UGCG, AKT3, ESYT2, GRB10, ITGA5, ARHGAP29, ECE1, MBOAT2,
APP, PLEC, CSF1, HIF1A, KDM7A, NAMPT, SLC5A3, NR3C1, TNFRSF10B, LDHA, AZIN1, SHB, RNF145, PCBP2, HMGA1, TRAM2, ZMIZ1, KMT2C, AFAP1, PPP1R18, PTPRJ, SLC6A6, HPS3, RASA2, RB1CC1,
TNS1, USP3, RIPK4, FTH1, NFKBIZ, PPP2R2A, RARB, HIPK1, RIPK2, PARP14, PRKCSH, FAM20C, SLC2A1, COL4A1, GATA6, ADAR, ELOVL5, DEPP1, KDM1A, RBPJ, HLA-A, KMT2E, PTBP3, NFE2L1, MAP1B

Decreased expression (100):
- VIM (vimentin)
- GAPDH (glyceraldehyde-3-phosphate dehydrogenase)
- COL1A1 (collagen type I alpha 1 chain)
- HSPA5 (heat shock protein family A (Hsp70) member 5)
- CDH13 (cadherin 13)
- ASPH (aspartate beta-hydroxylase)
- TMSB10 (thymosin beta 10)
- IGFBP3 (insulin like growth factor binding protein 3)
- HSP90B1 (heat shock protein 90 beta family member 1)
- MT2A (metallothionein 2A)
- GBE1 (1,4-alpha-glucan branching enzyme 1)
- ACTG1 (actin gamma 1)
- NKAIN3 (sodium/potassium transporting ATPase interacting 3)
- AHNAK (AHNAK nucleoprotein)
- FBN1 (fibrillin 1)
- CALD1 (caldesmon 1)
- DCBLD2 (discoidin, CUB and LCCL domain containing 2)
- HMGA2 (high mobility group AT-hook 2)
- GLIS3 (GLIS family zinc finger 3)
- COL5A1 (collagen type V alpha 1 chain)
- TRPS1 (transcriptional repressor GATA binding 1)
- ZBTB20 (zinc finger and BTB domain containing 20)
- RPS8 (ribosomal protein S8)
- PSD3 (pleckstrin and Sec7 domain containing 3)
- UBC (ubiquitin C)
- ADAMTS6 (ADAM metallopeptidase with thrombospondin type 1 motif 6)
- PLOD2 (procollagen-lysine,2-oxoglutarate 5-dioxygenase 2)
- RPS27A (ribosomal protein S27a)
- MAGI2 (membrane associated guanylate kinase, WW and PDZ domain containing 2)
- NALF1 (NALCN channel auxiliary factor 1)
- ABI3BP (ABI family member 3 binding protein)
- VCL (vinculin)
- CALU (calumenin)
- TIMP3 (TIMP metallopeptidase inhibitor 3)
- IARS1 (isoleucyl-tRNA synthetase 1)
- RPL26 (ribosomal protein L26)
- FTL (ferritin light chain)
- SPDYA (speedy/RINGO cell cycle regulator family member A)
- ZSWIM6 (zinc finger SWIM-type containing 6)
- GOLGB1 (golgin B1)
- RBMS3 (RNA binding motif single stranded interacting protein 3)
- PDE3A (phosphodiesterase 3A)
- P4HB (prolyl 4-hydroxylase subunit beta)
- CANX (calnexin)
- ERC2 (ELKS/RAB6-interacting/CAST family member 2)
- CNTN5 (contactin 5)
- TGFBI (transforming growth factor beta induced)
- LIMS1 (LIM zinc finger domain containing 1)
- MARCKS (myristoylated alanine rich protein kinase C substrate)
- TPT1 (tumor protein, translationally-controlled 1)
- COL6A2 (collagen type VI alpha 2 chain)
- SLC38A2 (solute carrier family 38 member 2)
- RAB2A (RAB2A, member RAS oncogene family)
- ENO1 (enolase 1)
- UBE2E2 (ubiquitin conjugating enzyme E2 E2)
- IMMP2L (inner mitochondrial membrane peptidase subunit 2)
- CD44 (CD44 molecule (IN blood group))
- EXT1 (exostosin glycosyltransferase 1)
- BNC2 (basonuclin zinc finger protein 2)
- SLC24A3 (solute carrier family 24 member 3)
- TMEM158 (transmembrane protein 158)
- MBNL1 (muscleblind like splicing regulator 1)
- HDAC9 (histone deacetylase 9)
- SQSTM1 (sequestosome 1)
- RRBP1 (ribosome binding protein 1)
- RPL35A (ribosomal protein L35a)
- NABP1 (nucleic acid binding protein 1)
- FOXP1 (forkhead box P1)
- PRKCA (protein kinase C alpha)
- RPL5 (ribosomal protein L5)
- NDRG1 (N-myc downstream regulated 1)
- ALCAM (activated leukocyte cell adhesion molecule)
- ABL2 (ABL proto-oncogene 2, non-receptor tyrosine kinase)
- DST (dystonin)
- PTMA (prothymosin alpha)
- INTS6 (integrator complex subunit 6)
- ZFPM2 (zinc finger protein, FOG family member 2)
- OXR1 (oxidation resistance 1)
- ANKHD1 (ankyrin repeat and KH domain containing 1)
- RPL23 (ribosomal protein L23)
- ITPR1 (inositol 1,4,5-trisphosphate receptor type 1)
- RPS6 (ribosomal protein S6)
- SEMA5A (semaphorin 5A)
- RPLP1 (ribosomal protein lateral stalk subunit P1)
- RPL37A (ribosomal protein L37a)
- SUPT3H (SPT3 homolog, SAGA and STAGA complex component)
- CUX1 (cut like homeobox 1)
- RPS19 (ribosomal protein S19)
- PDE4D (phosphodiesterase 4D)
- PDIA3 (protein disulfide isomerase family A member 3)
- PLCB1 (phospholipase C beta 1)
- NEK10 (NIMA related kinase 10)
- PDLIM5 (PDZ and LIM domain 5)
- BNIP3L (BCL2 interacting protein 3 like)
- RPS3 (ribosomal protein S3)
- TIMP1 (TIMP metallopeptidase inhibitor 1)
- SPOCK1 (SPARC (osteonectin), cwcv and kazal like domains proteoglycan 1)
- F3 (coagulation factor III, tissue factor)
- MTDH (metadherin)
- SUMF1 (sulfatase modifying factor 1)

Gene list: Dapagliflozin ((2S)-1,2-propanediol, hydrate)_HS-578T
Dapagliflozin ((2S)-1,2-propanediol, hydrate) perturbation in HS-578T cell line (Tahoe Therapeutics)
